Organism: Mus musculus
Source: Enrichr library RNAseq Automatic GEO Signatures Mouse
Set type: genes differentially expressed between conditions of a GEO RNA-seq study

Up-regulated or higher (250):
1110059E24Rik, 2310061I04Rik, Aars1, Agpat2, Aif1l, Akt2, Aldh18a1, Aldh1l2, Anxa3, Arl6ip1, Asns, Asnsd1, Atf4, Atf5, Atp6v1e1, BC004004, Cars1, Cbr1b, Ccdc47, Ccdc59, Cd302, Cd63, Cebpg, Chac1, Chchd10,
Chd5, Chp1, Clcnka, Cln6, Cox6a2, Cox7a2l, Cptp, Cryz, Csgalnact1, Cwc22, Cwc22rt1, Cwc22rt2, Cwc22rt4, Cwc22rt5, Cwc22rt6, Cwc22rt7, Cyp39a1, Ddhd1, Ddit3, Decr1, Dipk1b, Eef1a1, Eef1b2, Eef1d, Eef1g,
Eef2, Efr3b, Eif2s2, Eif3c, Eif3h, Eif4ebp1, Eno1b, Epop, Eprs1, Filip1l, Fnip1, Fut1, Fxyd6, Gab2, Gadd45a, Galc, Ghitm, Glns-ps1, Gm10036, GM10040, Gm10182, Gm10275, Gm11224, Gm11645, Gm11868,
Gm11942, Gm12901, Gm13456, Gm13841, Gm15427, Gm15500, Gm21411, Gm21596, Gm2427, Gm26920, Gm3555, Gm5398, Gm5436, Gm5855, Gm5869, Gm5909, Gm6206, Gm6828, Gm6916, Gm7334, Gm7536, Gm7809, Gm8210, GM9864, Gnb1,
Gng12, Gpx1, Grb10, Grpel2, Grsf1, Gstp-ps, H2-Q7, H2ac1, Hagh, Heatr1, Hexa, Hkdc1, Hspa9, Igfals, Iho1, IL1F9, Itprid2, Klf15, Lgals3, Lgi2, Lhfpl2, Lonp1, Lrp2, Lurap1l, Mars1,
Matcap2, Mdfic, Mif, Mlana, Mrpl30, Mthfd2, Myo1d, Naca, Nadk, Napsa, Nars1, Ndufa12, Ndufa6, Ndufb9, Neu1, Nme2, Noct, Npc2, Npm1, Nsa2, Ntn1, Oaz2-ps, Optn, Ostm1, Pbld2,
Pdha1, Phgdh, Phospho1, Pitrm1, Ppargc1a, Ppp1r3c, Proz, Psat1, Ptgr2, Rack1, Rasef, Rdh11, Rdx, Renbp, Rgs10, Rnf26rt, Robo2, RP23-74O12.8, Rpl11, Rpl12, Rpl13, Rpl13a, Rpl14-ps1, Rpl15, Rpl18,
Rpl18a, Rpl19, Rpl23, Rpl24, Rpl26, Rpl27a, Rpl31-ps15, Rpl32, Rpl35a, Rpl35rt, Rpl37rt, Rpl39, Rpl4, Rpl6, Rpl8, Rplp2, Rps10, Rps14, Rps15, Rps15a, Rps16, Rps18, Rps20, Rps23, Rps24,
Rps26, Rps28, Rps3, Rps4x, Rps5, Rps6, Rps7, Rps7-ps3, Rps8, Rps9, Rpsa, Rragd, Rtraf, Sars1, Shmt2, Skap2, Slc16a1, Slc1a3, Slc25a33, Slc25a39, Slc38a6, Slc7a5, Sowahc, Spink5, Steap2,
Tbc1d24, Tc2n, Tdrp, Tigd2, Tmeff1, Tmem116, Tmem254, Tom1l1, Tomm20, Tpt1, Tpt1-ps3, Trib3, Ttc9, Uba52, Ubiad1, Ubl3, Vat1, Washc4, Wdr31, Wwp1, Xlr3c, Zfp868, Zfp949, Zfp980, Zfp993

Down-regulated or lower (250):
Abca4, Acp3, Acvrl1, Adamts10, Adgb, Aldh3b1, Als2cl, Anxa8, Aox3, Aqp1, Arhgap32, Arhgap4, Arhgef19, Arhgef40, Bnc1, Basp1, Bbs1, Bgn, Bmp1, Btg3, C1qtnf12, C2, C2cd5, Cabin1, Cacnb1,
Cbl, Cbx6, Cbx7, Ccdc157, Ccdc39, Ccdc88c, Cckar, Cdc42ep3, Cdh16, Cdh5, Cdkl1, Cep85, Cep97, Cfap206, Cfap221, Cftr, Chd9, Chrnb1, Cib2, Cimap1b, Cnksr1, Col23a1, Col4a5, Col4a6, Col8a2,
Coro2b, Crocc, Crocc2, Csf1, Csta2, Cxadr, Cyfip2, Cyp1b1, Dab2, Dlec1, Dnah1, Dnah10, Dnai7, Drc12, Dtna, Dusp26, Dynlt2b, Elapor1, Eln, Elobl, Eng, Eno1, Erbb2, Erln, Evc2,
Faap20, Fads6, Fam107b, Fam131c, Fam181a, Fbxo2, Fbxo44, Fgf1, Fgf2, Fgfr1, Fgfr3, Foxf1, Fsd1l, Gata2, Gclc, Glb1l2, Gm10073, Gm10243, Gm15387, Gm18360, Gm3375, Gm3411, Gm3696, Gm38356, Gm4353,
Gm5499, Gm5828, Gm6645, Gm6750, Gm7224, Gm8494, Gna14, Gnb5, Gprasp2, Gse1, Gsn, Hid1, Hmgn2, Hr, Hykk, Ier5, Ift27, Igf1r, Ints6l, Iqsec2, Isg20, Kcnh3, Kctd17, Kdm8, Klhl29,
Kndc1, L1cam, Lbh, Lrp5, Lrrc1, Lrrc45, Ltbp2, Ltbp4, Lypd2, Magi2, Map1a, Megf6, Mfn1, Mfn2, Mgat3, Miip, Mlh1, mt-Nd4, Mtfr1l, Mthfr, Mtus2, Muc20, Muc5b, Mycbpap, Mycl,
Myh2, Myh6, Nfkbiz, Noc2l, Nol4l, Npw, Nynrin, Odf2, Olfml2a, Ooep, Paqr7, Pcdh1, Pced1a, Pcp4l1, Peg3, Pitpnm2, Pitpnm3, Pkhd1l1, Pknox2, Plagl1, Plb1, Plch2, Pld2, Plk2, Plxnb1,
Porcn, Pramel13, Prelp, Rabl2, Ralgps2, Rhbdf1, Rhbdl3, Rnps1-ps, Rpl35a-ps2, Rpl35a-ps3, Rpl35a-ps4, Rpl35a-ps6, Sclt1, Scn3b, Scn5a, Scnn1b, Sec14l5, Sema4c, Septin5, Serpind1, Serping1, Sfi1, Sfn, Sgcg, Sh3bgrl2,
Sh3rf3, Six4, Slc16a11, Slc25a37, Slc26a9, Slc38a1, Slc43a3, Slc46a3, Slc4a5, Slc7a2, Slc7a8, Smim5, Sned1, Spdef, Spsb1, St8sia1, Stab1, Stk36, Sulf1, Syne4, Syngap1, Tbata, Tcea3, Tcirg1, Tek,
Tgfb1i1, Tgfb3, Tincr, Tle3, Tln2, Tmem121b, Tmem212, Tnik, Trp73, Tspan1, Ttc16, Ttll3, Tulp1, Tymp, Tyro3, Uba7, Upk1b, Upk3b, Vwa1, Wdr54, Wnt4, Zfp334, Zfp395, Zfp46, Zfp984

Gene list: Mitofusins Lipid Mediate Fibrosis GSE115730 2
Study: GSE115730
